Gene list: CPC014 VCAP 24H-km 00927-10.0
Species: Homo sapiens
Database: Enrichr library LINCS L1000 Chem Pert
Set type: genes differentially expressed after treatment with a drug or compound
Resource: https://clue.io/

Up-regulated or higher (143):
EDDM3B C1orf35 ACAT2 APLP1 CCT6A P2RY14 EDEM2 TAF7L ENPP1 BMP15 CEP72 ASCC3 PRCP C1QB NPY CYP2D6 FSHB WASHC3 GHR ZNF586 ANKRA2 ATXN2L VAMP2 PTK2B RASA1
ACKR4 BBIP1 APIP PIGF ARF3 AVP DCTD POGLUT2 WWC2 GFAP SLC2A6 SLC17A7 CCND2 DTNA COL1A1 AASS GABRA6 MIS18A CDC14B ATP6V0E1 MAP3K4 CCDC59 LOXL2 BFSP2 TIMP2
RFC5 RAB3GAP2 NPAS2 AKR1C3 FYN CHMP6 HLA-DRA PPIL2 CCR1 CASQ2 PLPBP CORO1A ARL4C SLCO5A1 BZW1 TLR5 ADH5 APBA1 PRDX6 GOLGB1 CXCL3 DNMT3L HAVCR1 NFIB PLS1
DTL FAM234B ACAA2 SRCAP CACNA1D TMEM97 EDEM3 SPAG7 TEDC2 EPS8L1 ASIC2 ARHGDIA FOXC2 C11orf71 ATG10 EI24 EPB41L1 MACO1 GADD45A DR1 RENBP GRK6 ANGPTL2 P2RY2 BEST2
APLNR CD4 GDF10 ADAM17 HDC ATP5MJ COPZ1 AKR1C2 XPNPEP2 LAMA3 CXCR6 APMAP PPP6R1 APOE CCDC144A ISYNA1 RBCK1 SYTL2 CHIT1 CXCL5 BTN2A2 ARHGAP12 TMEM230 NEU2 GNAI3
DYNLL1 LSM14A CACNB2 FBXO21 DYRK1B RIPOR1 VWA7 PID1 STUM NPM1 EPHA3 KCTD14 CADM4 C1QA DHX8 CALCRL NOTCH1 PIN1P1

Down-regulated or lower (192):
CRIPT, ASGR2, BABAM2, CRISP3, STC1, NUS1P3, CSNK1G1, BLCAP, ERLIN1, SRC, GBX1, FAM13A, QTMAN, COPB2, RAB27A, AASDHPPT, DIMT1, CCN1, P2RY13, DHRS2, DCAF7, GAL, OXA1L, PGRMC1, CCDC88A,
PAFAH1B1, APOC4, CHRNA6, GABPA, CTSD, ILRUN, CEP135, ARMH3, AKAP9, FGFR2, DIAPH1, TRAPPC6A, GPR161, DLK2, ARFGEF1, KCNJ13, FBN1, CLINT1, MYL9, TPD52L2, LSR, ANXA2P3, HLA-DMA, CDK16, EML3,
IFI44L, PIGK, AURKA, AKT1, CDHR1, MAPK9, BAZ2A, CYB5B, CENPS, BRCA2, SNCA, NUP210, BLK, ACSL5, ADD3, ACTR5, RECK, HDLBP, RFX5, CACTIN, CLCA1, MTFR1, TIMM17B, SPTAN1, ADAMTS6,
FMO2, RPL39L, COL6A1, OXCT1, SMNDC1, STAT5B, ASPN, CAMK2G, CSTF2T, CTNND1, ASB1, DPH5, KCNJ14, ICA1, CYP1A1, GYS1, CALML3, SGF29, GDNF, ADGRE5, CDC42, SEC61A2, CDC42EP2, NR2C2, YJU2,
TUBB6, NR2E1, HILPDA, DNAH9, DUX1, GLOD4, CHIC2, CYP2A7P1, FASTKD2, DAB1, GPER1, NCK2, ARL4C, CBX8, CROCC, FERMT2, CLSPN, GABRR2, TRPV6, CNOT6, CRYBB1, YRDC, ZMYM2, GAPDH, COG7,
LINC00574, FBP2, HFE, C2CD2, CD24, CCDC81, SHB, AOX1, CENPC, ZC2HC1C, GPAA1, DBP, RACK1, DCP1A, DOT1L, CCNT2, ETHE1, CASP3, LINC01565, MYBL2, MAPKAPK2, CCL5, MNAT1, ETS2, FBXO11,
GATA3, ASIC3, ATP6V0C, SNTB2, TEAD3, VPS72, EIF3G, PUM2, PCNX4, CRK, DHTKD1, CPNE1, EED, EAF2, GZMB, BBLN, CYFIP2, SLF2, SLC25A46, ASGR1, ACTB, CCNL2, SNRPD3, CRHR2, BRD4,
CRYBB2P1, MOG, PIGB, ME2, DMAC2L, RIDA, ATP2A3, CRYAB, PMS2P5, CSPG5, ALDH4A1, CR2, ACVR1, CADM4, DOK4, CPSF7, RBM48
